ZNF441
Homo sapiens, CM4AI KOLF21J CRISPRi Gene Perturbation Atlas, Harmonizome

Up-regulated genes (232):
ACOT12, ACVRL1, ADGRE3, ADGRG2, AKR7L, ALDH3B2, ANKK1, AQP1, ARHGAP20, ARHGAP36, ARL14EP, ARLN, ARMCX5-GPRASP2, ASB4, ATG4B, ATG9B, ATP5F1E, AWAT2, AZGP1, BCL2A1, BNIP5, BPNT2, C11orf24, C17orf113, C19orf38,
C1orf232, C2orf78, C9, CACNB3, CALCA, CALCR, CALHM1, CALHM5, CATSPERH, CBLN3, CBX8, CCDC13, CCKBR, CCL15, CCL17, CCL25, CCL27, CCNP, CD5, CD86, CDH19, CELF3, CERS5, CES3, CLDN4,
CLEC4D, CLRN2, CNNM3, COX6A2, COX7A1, CSNK1G2, CXCL1, CYREN, DCTPP1, DGKH, DNASE1L2, DPEP2NB, DPP10, EDIL3, EDN3, EFCC1, ELFN2, EMCN, ERFE, ERFL, EVI2A, EXOC3L1, FAM124B, FAM180A, FAM216B,
FBXO15, FCMR, FEZF2, FGD4, FMOD, FPR3, GARIN1A, GBP4, GDI1, GLIPR1L2, GLYATL1B, GNRHR, GOLGA8M, GPR52, GRAP, GSTA1, H2BC1, H4C6, HAMP, HBA2, HLA-DOB, HMX1, HOXD11, IL16, IL17B,
IL5, ITGB6, ITK, KCNA6, KCNIP3, KCNS2, KLHL15, KLRK1, LAMB3, LGALS2, LITAFD, LPAR5, LPCAT2, LRRC25, LRRC31, LRRC56, LY6K, LYVE1, MAGEB3, MAGED4B, MED7, MEIG1, MEIKIN, MEIS1, MINDY4B,
MISP, MTCP1, MUC17, MYBPC3, MYO16, MYOM2, NCAPD2, NCKIPSD, NDUFA1, NPSR1, NR1H4, NTRK1, NUAK2, NUTM2D, NWD1, NXF2B, OPALIN, OPN5, OR14A16, OR2J3, OR52H1, OR8H1, PCDHGB4, PCP4L1, PCSK2,
PGR, PHF24, PHOX2A, PITX3, PLCD3, PLD3, POFUT1, POGLUT1, PPIB, PPM1D, PPOX, PPP3CA, PROC, PRSS48, PSCA, PTK6, PTTG1IP, QNG1, RAB40AL, RABGGTA, RBM44, RGPD3, RGS21, RGS6, RHAG,
RHOJ, RNASE9, RSPO3, SCML4, SCN10A, SCN3A, SH2B3, SH2D6, SLC16A10, SLC23A3, SLC25A45, SLC35G5, SLC35G6, SLC46A3, SLC6A13, SLC6A20, SMCO3, SMIM45, SOS2, SP140L, SPRR1B, SSTR5, ST18, STRC, SUN3,
TAF1L, TAF7L, TAS2R3, TCF23, TESK1, THEM5, THSD1, TLN1, TLR8, TMIGD1, TNFRSF9, TNFSF15, TOMM40L, TRIM11, TRIM29, UBE2J2, UBE2NL, UGT1A8, UNC93B1, UTS2R, VBP1, WDR24, WDR43, WNT8B, YIPF7,
ZNF222, ZNF287, ZNF35, ZNF473, ZNF726, ZNF821, ZW10
